Gene list: LJP006 MCF10A 3H-HG-5-88-01-3.33
Species: Homo sapiens
Database: Enrichr library LINCS L1000 Chem Pert
Set type: genes differentially expressed after treatment with a drug or compound
Resource: https://clue.io/

Up-regulated or higher (45):
PHACTR2, SERPINA1, CFLAR, KLF2, TSC22D3, PIK3R1, CXCL10, GNG11, TXNL4B, VTCN1, CREB1, CBLB, FGB, STC1, CYP1B1, MYBL1, TFPI2, RARRES1, NEFL, VCAN, NTS, NR2F2, DKK1, SLC25A13, AMIGO2,
TFPI, GLUL, TXNIP, ADD3, ZNF586, TGFBR2, IL7R, EPS8, CLU, BTG1, TRIB2, KRT7, CDH1, IGHM, TBC1D5, CSTA, CXCL12, CRYBG1, CEBPD, SYNE2

Down-regulated or lower (41):
APOE, BEX3, CCND1, CEACAM6, CTSK, CXCL14, CXCL2, DACH1, DIO2, FAR2, FERMT1, FGFR2, FOSL1, GAL, GJA1, GOLM1, HOPX, HSPA4L, IFI27, KLHL23, KRT1, LCN2, MAT2A, MATN2, MEF2C,
MLF1, MMP3, MMP9, MYBPC1, RAPGEF2, RPIA, RPL27A, RPL38, RPS11, SLC26A3, SPON1, SPON2, STK26, TCF4, TF, TYRP1
